Organism: Homo sapiens
Source: Enrichr library LINCS L1000 Chem Pert
Set type: genes differentially expressed after treatment with a drug or compound
Resource: https://clue.io/

Up-regulated or higher (100):
- ABCA1 (ATP binding cassette subfamily A member 1)
- ADH1B (alcohol dehydrogenase 1B (class I), beta polypeptide)
- ALDH5A1 (aldehyde dehydrogenase 5 family member A1)
- ANKRD36B (ankyrin repeat domain 36B)
- AREG (amphiregulin)
- ARHGAP32 (Rho GTPase activating protein 32)
- ATP2B1 (ATPase plasma membrane Ca2+ transporting 1)
- ATXN7L3B (ataxin 7 like 3B)
- BAX (BCL2 associated X, apoptosis regulator)
- BCAP31 (B cell receptor associated protein 31)
- BCL11A (BCL11 transcription factor A)
- CCND2 (cyclin D2)
- CERT1 (ceramide transporter 1)
- CFD (complement factor D)
- CHI3L1 (chitinase 3 like 1)
- CLCA4 (chloride channel accessory 4)
- CREB1 (cAMP responsive element binding protein 1)
- CTSD (cathepsin D)
- CTSZ (cathepsin Z)
- CXCL2 (C-X-C motif chemokine ligand 2)
- CXCL3 (C-X-C motif chemokine ligand 3)
- CXCL9 (C-X-C motif chemokine ligand 9)
- CYLD (CYLD lysine 63 deubiquitinase)
- DMBT1 (deleted in malignant brain tumors 1)
- DUSP1 (dual specificity phosphatase 1)
- EDNRB (endothelin receptor type B)
- EEF1A2 (eukaryotic translation elongation factor 1 alpha 2)
- EGFL6 (EGF like domain multiple 6)
- EGR1 (early growth response 1)
- ENPEP (glutamyl aminopeptidase)
- ERBB4 (erb-b2 receptor tyrosine kinase 4)
- EREG (epiregulin)
- FHL1 (four and a half LIM domains 1)
- FOSB (FosB proto-oncogene, AP-1 transcription factor subunit)
- FRY (FRY microtubule binding protein)
- G0S2 (G0/G1 switch 2)
- GALNS (galactosamine (N-acetyl)-6-sulfatase)
- GLUL (glutamate-ammonia ligase)
- GUCY1A1 (guanylate cyclase 1 soluble subunit alpha 1)
- GUCY1B1 (guanylate cyclase 1 soluble subunit beta 1)
- GUSBP11 (GUSB pseudogene 11)
- H1-2 (H1.2 linker histone, cluster member)
- H4C8 (H4 clustered histone 8)
- HSPD1 (heat shock protein family D (Hsp60) member 1)
- IGKC (immunoglobulin kappa constant)
- IL6 (interleukin 6)
- IL6R (interleukin 6 receptor)
- ITM2A (integral membrane protein 2A)
- KLF9 (KLF transcription factor 9)
- KRT13 (keratin 13)
- KRT19 (keratin 19)
- LDOC1 (LDOC1 regulator of NFKB signaling)
- LEF1 (lymphoid enhancer binding factor 1)
- LTBP1 (latent transforming growth factor beta binding protein 1)
- LTBP3 (latent transforming growth factor beta binding protein 3)
- LXN (latexin)
- MAOA (monoamine oxidase A)
- MEF2C (myocyte enhancer factor 2C)
- METRN (meteorin, glial cell differentiation regulator)
- MSRB2 (methionine sulfoxide reductase B2)
- MXRA5 (matrix remodeling associated 5)
- NEBL (nebulette)
- NOTCH3 (notch receptor 3)
- NR1H2 (nuclear receptor subfamily 1 group H member 2)
- NR4A2 (nuclear receptor subfamily 4 group A member 2)
- NTS (neurotensin)
- OLFM1 (olfactomedin 1)
- PBX2 (PBX homeobox 2)
- PDE8B (phosphodiesterase 8B)
- PECR (peroxisomal trans-2-enoyl-CoA reductase)
- PIGB (phosphatidylinositol glycan anchor biosynthesis class B)
- PLPBP (pyridoxal phosphate binding protein)
- PLVAP (plasmalemma vesicle associated protein)
- POSTN (periostin)
- PSENEN (presenilin enhancer, gamma-secretase subunit)
- RBP4 (retinol binding protein 4)
- RHOBTB3 (Rho related BTB domain containing 3)
- SATB2 (SATB homeobox 2)
- SCD5 (stearoyl-CoA desaturase 5)
- SELENBP1 (selenium binding protein 1)
- SELENOP (selenoprotein P)
- SERPING1 (serpin family G member 1)
- SOD2 (superoxide dismutase 2)
- STC1 (stanniocalcin 1)
- SVIL (supervillin)
- SYT1 (synaptotagmin 1)
- TCF4 (transcription factor 4)
- THBD (thrombomodulin)
- TM7SF2 (transmembrane 7 superfamily member 2)
- TMEM158 (transmembrane protein 158)
- TMEM47 (transmembrane protein 47)
- TNFAIP6 (TNF alpha induced protein 6)
- TNNT1 (troponin T1, slow skeletal type)
- TPD52L1 (TPD52 like 1)
- TTC3 (tetratricopeptide repeat domain 3)
- VAMP1 (vesicle associated membrane protein 1)
- WSB1 (WD repeat and SOCS box containing 1)
- XAF1 (XIAP associated factor 1)
- ZBTB35 (zinc finger and BTB domain containing 35)
- ZNF331 (zinc finger protein 331)

Down-regulated or lower (101):
ACTB ADGRG2 ALDH1A1 ANXA3 BASP1 BIN1 BNIP3 CCNA2 CCNB2 CCT5 CD24 CDC20 CDC25B CDC42EP3 CENPU CLTA DAB2 DNAJB1 DPYSL2 EEF1D EPHA3 FHL2 FXYD5 GABRP GATM
GLRX GPATCH8 GSTP1 HMGCS1 HMOX1 HOXA5 HOXB2 HOXB7 HSPA8 KLK11 KLK5 LASP1 LCP1 LDLR LTF MAPK1IP1L MARCKS ME2 MKNK1 NCOA4 NFKBIA NR2F2 NRN1 NUP62 NXN
PALLD PCNA PEG10 PFKP PHB1 PNP PROM1 PSMG1 PTBP1 RASSF2 RBPJ RDH11 RNASE1 RNPS1 RRAS2 S100A8 SLC16A3 SMS SPINK1 SRGN STOM SYNM TAGLN2 TENT4A TFAP2B
TFAP2C TGFB1I1 TIMM9 TM9SF3 TMEM176A TMEM176B TMEM97 TOP2A TP53 TPM1 TUBA4A TUBB2A TUBB3 TUBB4B TUBB6 TYMS UBE2C UCHL1 USP1 USP22 VDAC1 VSIG4 XBP1 YBX3 ZBTB18
ZNF274

Gene list: LJP007 HA1E 24H-CGP-60474-10
